Nucleotide Excision Repair Step 2: DNA Helix Un-Winding CHDI110
Mus musculus, Enrichr library HDSigDB Mouse 2021

Set type: gene signatures collected for Huntington's disease research
Resource: https://www.hdinhd.org/

Genes (11):
Ccnh, Ercc2, Ercc3, Gtf2h1, Gtf2h2, Gtf2h3, Gtf2h4, Gtf2h5, Mnat1, Tcea1, Tcea2
